MGS81 Rat gastrocnemius denervation v untreated PMID 14715702
Rattus norvegicus, Enrichr library SysMyo Muscle Gene Sets

Study: PMID:14715702
Set type: genes differentially expressed in disease samples or models against controls
Resource: http://sys-myo.rhcloud.com/

Up-regulated or higher (57):
- Adipoq (adiponectin, C1Q and collagen domain containing)
- Anxa8 (annexin A8)
- BCL2SCRN1
- Bdh2 (3-hydroxybutyrate dehydrogenase 2)
- Ca3 (carbonic anhydrase 3)
- Cacna1e (calcium voltage-gated channel subunit alpha1 E)
- Cd24 (CD24 molecule)
- Cd74 (CD74 molecule)
- Celf2 (CUGBP, Elav-like family member 2)
- Clec11a (C-type lectin domain containing 11A)
- Coro2a (coronin 2A)
- Cox19 (cytochrome c oxidase assembly factor COX19)
- Crlf1 (cytokine receptor-like factor 1)
- Ctnnd1 (catenin delta 1)
- D3ZLV4
- D3ZPG9
- D4AC54
- Dact3 (dishevelled-binding antagonist of beta-catenin 3)
- Dhdds (dehydrodolichyl diphosphate synthase subunit)
- Dkk3 (dickkopf WNT signaling pathway inhibitor 3)
- F1LNA5
- Fst (follistatin)
- Gadd45a (growth arrest and DNA-damage-inducible, alpha)
- Gprc5c (G protein-coupled receptor, class C, group 5, member C)
- Gstm1 (glutathione S-transferase mu 1)
- Heatr5a (HEAT repeat containing 5A)
- Iffo1 (intermediate filament family orphan 1)
- Igfbp5 (insulin-like growth factor binding protein 5)
- Jak2 (Janus kinase 2)
- Kat14 (lysine acetyltransferase 14)
- Efcab11 (EF-hand calcium binding domain 11)
- Lox (lysyl oxidase)
- Man1b1 (mannosidase, alpha, class 1B, member 1)
- Nudt16 (nudix hydrolase 16)
- P3h4 (prolyl 3-hydroxylase family member 4)
- P4ha3 (prolyl 4-hydroxylase subunit alpha 3)
- Pelo (pelota mRNA surveillance and ribosome rescue factor)
- Ppa1 (inorganic pyrophosphatase 1)
- Prkar2b (protein kinase cAMP-dependent type II regulatory subunit beta)
- Prkch (protein kinase C, eta)
- Prrt4 (proline-rich transmembrane protein 4)
- Psmb9 (proteasome 20S subunit beta 9)
- Rab31 (RAB31, member RAS oncogene family)
- Ric8a (RIC8 guanine nucleotide exchange factor A)
- Scd (stearoyl-CoA desaturase)
- Sfrp4 (secreted frizzled-related protein 4)
- Sirpa (signal-regulatory protein alpha)
- Slc2a4 (solute carrier family 2 member 4)
- Sln (sarcolipin)
- Sncg (synuclein, gamma)
- Sostdc1 (sclerostin domain containing 1)
- Tmpo (thymopoietin)
- Usf1 (upstream transcription factor 1)
- Vamp4 (vesicle-associated membrane protein 4)
- Vcam1 (vascular cell adhesion molecule 1)
- Vta1 (vesicle trafficking 1)
- Wnk4 (WNK lysine deficient protein kinase 4)
